Organism: Homo sapiens
Source: CM4AI KOLF21J CRISPRi Gene Perturbation Atlas, Harmonizome

Up-regulated genes (268):
F2 NCR3 ZNF436 SV2A ANKRD30BL HTRA2 COX4I2 MT1A C2orf15 HAPLN4 GPS2 PIK3C2A OR10A4 ADRA2B FOXL1 FRG2C FOXA2 BTBD17 CCDC83 NECTIN3 KIAA2012 GATA1 NCAPH2 S100A14 SOAT1
FAM229A LY6K CNTF RASAL3 GOSR1 HS6ST2 ARHGEF5 NYAP2 BCKDK FAM163A GMNN TBC1D10C CD247 HTRA4 P2RX3 KLRF2 RASSF6 EVPL CD300A SCGN TRIM15 SH3TC2 AGXT2 UGT1A3 ALDH3A1
ZC3H12D MYO1A SLC17A3 RAX SPPL3 ADGRG1 GEMIN8 EDN2 COX7A1 SNCA BHLHA9 DCAF12L1 NOP53 PTGS1 CELF2 MAPK8IP2 GJE1 THEM6 PPDPFL UGT2B15 CELA2A OOSP1 KLF1 SLC35F3 MYOT
MS4A4A MAGEB2 PTPRQ ENDOU VPS53 APOL3 MYZAP TAGAP TLR8 DHODH LCMT2 KLK15 ASMT FIZ1 NPIPB8 SNX32 RPH3A DYDC1 LRRN4 DSG1 HGD SIGLEC16 TMEM245 TRIM56 GPR33
SLC26A9 MYL10 RHCE SIGLEC9 FGR ANO9 CFAP47 OR56B1 ZNF503 FXYD4 HUS1B PLCD4 ARMCX6 ZNF541 CHRNA1 THUMPD3 SIRPA NCKAP1L ACO2 PGM2 KCNMB1 TMEM235 DEFB1 C11orf91 CRYBA1
GFI1B RNF224 CYSLTR1 PRB4 CD164 HHLA2 NR4A3 EFCAB9 P2RX6 AKAP13 MIA NCKIPSD STRC ARSL CYGB PPBP TNFRSF13B SNPH TWIST1 SPRR2F AKR1C2 BLK CCNY FAM180A XPR1
TSPAN32 TEKT1 STRIT1 TMEM52B CYB5D1 LRRC31 SMPD1 ATP6V0D2 JAK2 CBX8 CPHXL2 PSD2 SIX6 FLOT1 PDCD1LG2 INPP4A FOXO1 TPM2 PLAAT2 IGFL3 CARD9 CLIC5 EHF EVPLL MYOM2
MSI2 ENTHD1 UGT2A1 S100B CAD RXYLT1 SPATA45 NXPE2 HPS1 OXER1 GKN2 SMIM10L1 SLC2A5 OR5A1 MILR1 SSTR1 PCDHGA4 SRGN COL10A1 KIAA1755 MTHFD1L ETV3L GNG5B VWA7 EPPIN
PDE6G ZBP1 PADI6 KAZALD1 GPR37L1 SCIMP SLC7A11 CAPN8 SLC39A12 BMP2 PATJ TLDC2 CDCA4 SERINC4 TDRD9 IRX4 TNR SMIM31 CD80 TMEM132C CLEC7A SGSM2 HTR1E GCSAM CEACAM16
TOB1 SRL CYP2C19 PIWIL1 LCN15 C16orf78 MMP13 LOC112694756 ATP8A1 TREML2 H4C8 CA9 ITGB3 GTPBP2 COL5A1 KLHL1 RGS18 GCKR GSC PARP10 MRPS31 NLRP5 NLRP3 KIF3A DRC1
NKX6-3 IGFBP7 TMPRSS11A SIRPB1 HIP1 SEPSECS PLCB2 ITIH6 TAS2R46 MAS1 BCL2A1 METTL21C GOLGA6L9 LY6L DSG3 KCNK15 HK2 FECH

Silenced gene: GPAT4
